# AROCLOR-1016

Organism: Homo sapiens
Source: Harmonizome dataset LINCS L1000 CMAP Chemical Perturbation Consensus Signatures
Set type: small molecule perturbation
Association: gene-small molecule associations by differential expression of gene following small molecule perturbation
Measurement: gene expression by L1000 assay

Increased expression (1):
- CDC42 (cell division cycle 42)

Decreased expression (2):
- GPATCH8 (G-patch domain containing 8)
- HSPA8 (heat shock protein family A (Hsp70) member 8)
